dexpanthenol-7455
Homo sapiens, Harmonizome dataset CMAP Signatures of Differentially Expressed Genes for Small Molecules

Set type: small molecule perturbation
Association: gene-small molecule associations by differential expression of gene following small molecule perturbation
Measurement: gene expression by microarray

Increased expression (99):
ST8SIA3, RBM5, RAB3D, SSX2IP, BTRC, TMEM176A, CLEC4E, FLOT1, GLS, NHERF2, AAMDC, PDK3, PHF20L1, CAMK2G, EGFR, PVR, ADCY1, C19orf73, RBP4, GRTP1, PIDD1, RECQL5, CAMK2B, KCNAB1, ACRV1,
CTDP1, SIRT3, SMURF1, LPCAT3, REST, KRT13, SYNDIG1, AIF1, AMPD3, LRP3, HFE, PRKCE, SYT17, LRP2, CEMIP2, MRC2, KCNJ5, IRS2, ZBED1, ACTC1, C22orf31, PRDM2, S100A8, ELOVL4, CRISPLD2,
LLGL1, TFF2, BICD1, YIF1B, ARHGDIB, SLC5A5, AQP3, EHD1, PHLPP2, TMC7, APOLD1, RIPOR1, RNF41, BIN1, SLC30A3, CBFA2T2, NUP54, INO80D, APOE, B3GNT4, FRMD1, EGR1, BTD, DVL3, THRA,
DIO2, MBOAT7, BRS3, SMARCD3, IFNA16, UNC5B, THBS3, CD48, SFRP4, GSTP1, PLAUR, JAM3, ZNF589, KLHL29, VAMP2, MCF2L, SEMA4A, DLG5, PADI1, SECTM1, CDC25C, FZR1, GGTLC1, TNNI3

Decreased expression (100):
- AGBL5 (AGBL carboxypeptidase 5)
- AP1S1 (adaptor related protein complex 1 subunit sigma 1)
- APH1A (aph-1A gamma-secretase subunit)
- AXIN1 (axin 1)
- BAX (BCL2 associated X, apoptosis regulator)
- BCCIP (BRCA2 and CDKN1A interacting protein)
- BCL9 (BCL9 transcription coactivator)
- BMERB1 (bMERB domain containing 1)
- CA11 (carbonic anhydrase 11 (inactive))
- CCNL2 (cyclin L2)
- CCZ1B (CCZ1B vacuolar protein trafficking and biogenesis associated)
- CEBPA (CCAAT enhancer binding protein alpha)
- CEP85 (centrosomal protein 85)
- COLGALT1 (collagen beta(1-O)galactosyltransferase 1)
- CPPED1 (calcineurin like phosphoesterase domain containing 1)
- CTSK (cathepsin K)
- DGKE (diacylglycerol kinase epsilon)
- DNAJA4 (DnaJ heat shock protein family (Hsp40) member A4)
- DNAL4 (dynein axonemal light chain 4)
- DOCK1 (dedicator of cytokinesis 1)
- ENTPD7 (ectonucleoside triphosphate diphosphohydrolase 7)
- EPHA2 (EPH receptor A2)
- ERCC3 (ERCC excision repair 3, TFIIH core complex helicase subunit)
- EXOC2 (exocyst complex component 2)
- FAM53C (family with sequence similarity 53 member C)
- FAN1 (FANCD2 and FANCI associated nuclease 1)
- FBXL15 (F-box and leucine rich repeat protein 15)
- FGD6 (FYVE, RhoGEF and PH domain containing 6)
- FGGY (FGGY carbohydrate kinase domain containing)
- FLVCR2 (FLVCR choline and putative heme transporter 2)
- FMO4 (flavin containing dimethylaniline monoxygenase 4)
- FOSL1 (FOS like 1, AP-1 transcription factor subunit)
- GAB2 (GRB2 associated binding protein 2)
- GDAP1 (ganglioside induced differentiation associated protein 1)
- GLI3 (GLI family zinc finger 3)
- GPR27 (G protein-coupled receptor 27)
- GTF3C5 (general transcription factor IIIC subunit 5)
- GTPBP2 (GTP binding protein 2)
- GUSBP3 (GUSB pseudogene 3)
- H2AC13 (H2A clustered histone 13)
- HIRA (histone cell cycle regulator)
- HMOX1 (heme oxygenase 1)
- IL17RA (interleukin 17 receptor A)
- IL4R (interleukin 4 receptor)
- IPPK (inositol-pentakisphosphate 2-kinase)
- JRKL (JRK like)
- LAMA3 (laminin subunit alpha 3)
- LNPEP (leucyl and cystinyl aminopeptidase)
- LRP5 (LDL receptor related protein 5)
- LRRC61 (leucine rich repeat containing 61)
- LYPD1 (LY6/PLAUR domain containing 1)
- MACO1 (macoilin 1)
- MAP3K2 (mitogen-activated protein kinase kinase kinase 2)
- MCOLN3 (mucolipin TRP cation channel 3)
- MECR (mitochondrial trans-2-enoyl-CoA reductase)
- MTHFSD (methenyltetrahydrofolate synthetase domain containing)
- MXD3 (MAX dimerization protein 3)
- NDRG4 (NDRG family member 4)
- NR1H3 (nuclear receptor subfamily 1 group H member 3)
- OPA3 (outer mitochondrial membrane lipid metabolism regulator OPA3)
- OR7E156P (olfactory receptor family 7 subfamily E member 156 pseudogene)
- OXTR (oxytocin receptor)
- PARD6A (par-6 family cell polarity regulator alpha)
- PCSK7 (proprotein convertase subtilisin/kexin type 7)
- PIP5K1A (phosphatidylinositol-4-phosphate 5-kinase type 1 alpha)
- PLA2G10 (phospholipase A2 group X)
- PLCG2 (phospholipase C gamma 2)
- PTCD1 (pentatricopeptide repeat domain 1)
- RAB11FIP5 (RAB11 family interacting protein 5)
- RASSF1 (Ras association domain family member 1)
- RECQL4 (RecQ like helicase 4)
- RFTN1 (raftlin, lipid raft linker 1)
- RIPK4 (receptor interacting serine/threonine kinase 4)
- RNF19B (ring finger protein 19B)
- ROBO1 (roundabout guidance receptor 1)
- SAV1 (salvador family WW domain containing protein 1)
- SGTA (small glutamine rich tetratricopeptide repeat co-chaperone alpha)
- SIRT6 (sirtuin 6)
- SLC26A6 (solute carrier family 26 member 6)
- SLC31A2 (solute carrier family 31 member 2)
- SPINK4 (serine peptidase inhibitor Kazal type 4)
- STK16 (serine/threonine kinase 16)
- SUN2 (Sad1 and UNC84 domain containing 2)
- SUPT3H (SPT3 homolog, SAGA and STAGA complex component)
- SUSD4 (sushi domain containing 4)
- TBL3 (transducin beta like 3)
- TDRD1 (tudor domain containing 1)
- TMEM267 (transmembrane protein 267)
- TMEM39A (transmembrane protein 39A)
- TRAF2 (TNF receptor associated factor 2)
- TRMT2A (tRNA methyltransferase 2A)
- TUBA3C (tubulin alpha 3c)
- TWSG1 (twisted gastrulation BMP signaling modulator 1)
- VASP (vasodilator stimulated phosphoprotein)
- ZFYVE16 (zinc finger FYVE-type containing 16)
- ZMAT5 (zinc finger matrin-type 5)
- ZNF14 (zinc finger protein 14)
- ZNF250 (zinc finger protein 250)
- ZNF365 (zinc finger protein 365)
- ZNF586 (zinc finger protein 586)
